Expression In Quadriceps Muscle Of HSALR 41 Myotonic Dystrophy Mice (MOE430B Array) GSE14691
Homo sapiens, Enrichr library HDSigDB Human 2021

Study: GSE14691
Set type: gene signatures collected for Huntington's disease research
Resource: https://www.hdinhd.org/

Genes (202):
SMOX, TTC7A, CDH4, LRTM2, TSC22D2, LRP2BP, ARMC8, LARS2, RFESD, CD300LG, DLC1, ZNF467, IFT122, CNKSR1, VPS13D, GNAQ, RC3H2, CTXN3, CAMSAP1, FAM171B, SNX13, UBE2V2, CCDC47, TM9SF3, TFDP2,
FASTKD3, CRYZL1, EHD2, BCHE, SMCO1, AFDN, SPTBN1, MSI2, CILP, CISD2, ALKBH6, SHISA4, SUCO, KATNAL2, NAA25, SIK2, OSBPL6, SLC30A1, PODXL2, STRBP, LRRCC1, MIB1, ERLEC1, ABLIM3, ARHGAP29,
PLCD4, AHNAK2, TARDBP, MKLN1, GIMAP8, PKN2, MYO5A, PRPF4, ATRNL1, KLHL23, TPBGL, GPER1, AHCTF1, ZDHHC18, NRP1, SEMA6D, SEMA3G, NUFIP2, JAG1, PARD3, D2HGDH, TULP4, JAM2, MREG, NTF4,
SEC62, SEC24A, NUP42, MLLT3, TMCC3, ZDHHC3, LRTM1, CPSF6, MAST2, PPP3CB, NTAQ1, CTNNA3, ARHGAP44, METTL22, GBF1, SETD5, HECA, RAPGEF5, UBE2N, PPFIA1, EIF1AY, EMC1, AKR1B15, EDA2R, CFAP97,
PDP1, NCS1, GSPT1, PRKCE, PRKAB2, GADL1, RBFOX1, MAN1A2, MROH2A, ZC3H4, ARID2, ZYG11B, FLNB, RASAL2, FAM78A, RMDN1, LRRC39, ATP2C1, RMND5A, LTN1, CPEB2, CPD, RABGAP1L, U2SURP, ASRGL1,
SEC23IP, UBE2NL, ATP11C, CCNY, C2CD2, MAP3K20, EEF2K, PTPRB, MPZL3, ZSWIM6, PLD2, AKR1B10, AGA, KLHL41, HOXC10, CCDC82, TECPR2, VEZF1, MET, ADGRL2, SYNE1, GPIHBP1, AP4E1, DIAPH2, PDZD2,
XPNPEP3, ECPAS, TCEAL7, GARRE1, OSBPL3, FBXL16, PCGF3, KCNMA1, TRNP1, TDRD3, FILIP1L, MBNL1, ATPAF1, ARHGAP31, OCIAD2, KDM6B, EIF1AX, SCTR, EID2, QKI, ADGRF5, NR2F1, GOLM2, UBA6, SDF4,
KCNQ5, MPRIP, XPOT, CAVIN2, DHDH, UBE2Q2, LRRC8C, SPIRE1, ENHO, CALM1, KCNF1, JCAD, PDS5B, MLEC, RTN4, NCEH1, FBXL17, SLC60A2, MMRN2, RNMT, SULF2, CHD1, MYO1A, NR2F2, BTBD8,
CHM, GUCY1A1
